Set: CPC006 OV7 6H-geldanamycin-10.0
Species: Homo sapiens
Database: Enrichr library LINCS L1000 Chem Pert
Set type: genes differentially expressed after treatment with a drug or compound
Resource: https://clue.io/

Up-regulated or higher (89):
- AAK1 (AP2 associated kinase 1)
- ACKR4 (atypical chemokine receptor 4)
- ACTN2 (actinin alpha 2)
- ADSL (adenylosuccinate lyase)
- AMOT (angiomotin)
- AMZ2 (archaelysin family metallopeptidase 2)
- APEH (acylaminoacyl-peptide hydrolase)
- ASCL1 (achaete-scute family bHLH transcription factor 1)
- ASRGL1 (asparaginase and isoaspartyl peptidase 1)
- ATP8B2 (ATPase phospholipid transporting 8B2)
- ATXN10 (ataxin 10)
- BTF3P11 (basic transcription factor 3 pseudogene 11)
- C1orf56 (chromosome 1 open reading frame 56)
- C5 (complement C5)
- CCL25 (C-C motif chemokine ligand 25)
- CENPC (centromere protein C)
- CEP104 (centrosomal protein 104)
- CEP135 (centrosomal protein 135)
- CFAP410 (cilia and flagella associated protein 410)
- CHST5 (carbohydrate sulfotransferase 5)
- CNTN1 (contactin 1)
- CRTAP (cartilage associated protein)
- CSF2RA (colony stimulating factor 2 receptor subunit alpha)
- CYP2W1 (cytochrome P450 family 2 subfamily W member 1)
- CYTH1 (cytohesin 1)
- DCAF10 (DDB1 and CUL4 associated factor 10)
- DNTTIP2 (deoxynucleotidyltransferase terminal interacting protein 2)
- DTL (denticleless E3 ubiquitin protein ligase adapter)
- DTNB (dystrobrevin beta)
- EID1 (EP300 interacting inhibitor of differentiation 1)
- EML3 (EMAP like 3)
- ERC2 (ELKS/RAB6-interacting/CAST family member 2)
- ERG (ETS transcription factor ERG)
- FAM131B (family with sequence similarity 131 member B)
- FASTKD1 (FASTK mitochondrial RNA regulator 1)
- FRS3 (fibroblast growth factor receptor substrate 3)
- GADD45A (growth arrest and DNA damage inducible alpha)
- GID8 (GID complex subunit 8 homolog)
- GRID2 (glutamate ionotropic receptor delta type subunit 2)
- HFE (homeostatic iron regulator)
- HINT1 (histidine triad nucleotide binding protein 1)
- HSPH1 (heat shock protein family H (Hsp110) member 1)
- HTR3A (5-hydroxytryptamine receptor 3A)
- HUS1 (HUS1 checkpoint clamp component)
- IGHM (immunoglobulin heavy constant mu)
- INHBE (inhibin subunit beta E)
- IRS4 (insulin receptor substrate 4)
- ITGB4 (integrin subunit beta 4)
- LILRB3 (leukocyte immunoglobulin like receptor B3)
- MAIP1 (matrix AAA peptidase interacting protein 1)
- MCFD2 (multiple coagulation factor deficiency 2, ER cargo receptor complex subunit)
- MELK (maternal embryonic leucine zipper kinase)
- MVB12B (multivesicular body subunit 12B)
- NR0B1 (nuclear receptor subfamily 0 group B member 1)
- OLFM1 (olfactomedin 1)
- OTOF (otoferlin)
- PCDH7 (protocadherin 7)
- PHGDH (phosphoglycerate dehydrogenase)
- PKLR (pyruvate kinase L/R)
- PLXDC1 (plexin domain containing 1)
- PNLIPRP2 (pancreatic lipase related protein 2 (gene/pseudogene))
- PRKAG2 (protein kinase AMP-activated non-catalytic subunit gamma 2)
- PRX (periaxin)
- PTK2B (protein tyrosine kinase 2 beta)
- RASGRP2 (RAS guanyl releasing protein 2)
- RFPL2 (ret finger protein like 2)
- RFX1 (regulatory factor X1)
- RPA2 (replication protein A2)
- SLC22A1 (solute carrier family 22 member 1)
- SLC27A3 (solute carrier family 27 member 3)
- SLC29A1 (solute carrier family 29 member 1 (Augustine blood group))
- SLC30A10 (solute carrier family 30 member 10)
- SNAPC3 (small nuclear RNA activating complex polypeptide 3)
- SNCA (synuclein alpha)
- SOD2 (superoxide dismutase 2)
- SPPL2B (signal peptide peptidase like 2B)
- SQLE (squalene epoxidase)
- SRC (SRC proto-oncogene, non-receptor tyrosine kinase)
- SRGN (serglycin)
- STX1A (syntaxin 1A)
- TBC1D1 (TBC1 domain family member 1)
- TG (thyroglobulin)
- TPM1 (tropomyosin 1)
- TRAPPC3 (trafficking protein particle complex subunit 3)
- TUBB6 (tubulin beta 6 class V)
- USP14 (ubiquitin specific peptidase 14)
- ZNF821 (zinc finger protein 821)
- ZNF83 (zinc finger protein 83)
- ZNF862 (zinc finger protein 862)

Down-regulated or lower (75):
IL13RA1, AMDHD2, NRTN, AICDA, FAM149B1, APOE, CDC40, COPZ1, HDAC6, MAPKBP1, ARID4B, FN1, HTR5A, IKBKB, SH3BP5, APMAP, MIF, CERS4, PYY, PRPF4, NRSN2, ARHGEF17, EPAS1, RAB11FIP2, ARSD,
COL11A1, BCLAF1, ENPP1, FPR2, DOCK6, FOXG1, RAI14, CA4, CIB2, KYAT3, FBRS, FDFT1, ACAA2, AIMP2, CHD8, COX7C, AK2, MAGOHB, TWF2, ADM, CCL5, TFEB, FTH1P5, CDC14B, AGPAT4,
ACSBG1, GRM5, GLP2R, ARHGDIA, HFE, APOOL, EHMT1, CARMIL1, ADAR, ITCH, IRF1, TBPL1, AOX1, HLA-DOA, IL15, HUS1, TMEM230, GYG2, ALX3, ARIH2, RAC2, XBP1, HLA-DRA, DOCK9, CLN5
